# LJP009 A549 24H-PF-3758309-0.12

Organism: Homo sapiens
Source: Enrichr library LINCS L1000 Chem Pert
Set type: genes differentially expressed after treatment with a drug or compound
Resource: https://clue.io/

Up-regulated or higher (18):
ABLIM1, ADIRF, BIK, CCDC92, COL4A1, CPE, CXCL13, FHL2, GADD45B, GPRC5A, H1-2, JAG1, LAT2, LGALS3BP, MAF, TOB1, TPD52, VNN1

Down-regulated or lower (21):
- AUTS2 (activator of transcription and developmental regulator AUTS2)
- NUPR1 (nuclear protein 1, transcriptional regulator)
- HSP90B1 (heat shock protein 90 beta family member 1)
- SEC63 (SEC63 protein translocation regulator)
- GSTZ1 (glutathione S-transferase zeta 1)
- KCNJ15 (potassium inwardly rectifying channel subfamily J member 15)
- RPS5 (ribosomal protein S5)
- SLC4A4 (solute carrier family 4 member 4)
- ACKR3 (atypical chemokine receptor 3)
- IGF2BP3 (insulin like growth factor 2 mRNA binding protein 3)
- TFPI (tissue factor pathway inhibitor)
- CFLAR (CASP8 and FADD like apoptosis regulator)
- PHGDH (phosphoglycerate dehydrogenase)
- ASNS (asparagine synthetase (glutamine-hydrolyzing))
- GPNMB (glycoprotein nmb)
- CXCL8 (C-X-C motif chemokine ligand 8)
- SLC7A11 (solute carrier family 7 member 11)
- BAALC (BAALC binder of MAP3K1 and KLF4)
- CBS (cystathionine beta-synthase)
- AKR1C3 (aldo-keto reductase family 1 member C3)
- PSD3 (pleckstrin and Sec7 domain containing 3)
